Organism: Mus musculus
Source: BioGRID ORCS
Library: Mouse druggable genome (Elledge, 2021) (CRISPRn, knockout, Cas9)
Format: in vivo, positive selection
Genes scored: 7253
Analysis: MaGeCK
Hit criterion: Score.4 (FDR) < 0.1
Study: Martin TD (2021), PMID 34529489

Hits (41):
- Nsd2 (nuclear receptor binding SET domain protein 2): Rank 1
- Fkbp1a (FK506 binding protein 1a): Rank 2
- Araf (Araf proto-oncogene, serine/threonine kinase): Rank 3
- Trp53 (transformation related protein 53): Rank 4
- Ywhaz (tyrosine 3-monooxygenase/tryptophan 5-monooxygenase activation protein, zeta polypeptide): Rank 5
- Stk11 (serine/threonine kinase 11): Rank 6
- Stk40 (serine/threonine kinase 40): Rank 7
- Cab39 (calcium binding protein 39): Rank 8
- Ncstn (nicastrin): Rank 9
- Dusp9 (dual specificity phosphatase 9): Rank 10
- Stk25 (serine/threonine kinase 25 (yeast)): Rank 11
- Pten (phosphatase and tensin homolog): Rank 12
- Traf3 (TNF receptor-associated factor 3): Rank 13
- Sin3b (transcriptional regulator, SIN3B (yeast)): Rank 14
- Pdzrn3 (PDZ domain containing RING finger 3): Rank 15
- Taok1 (TAO kinase 1): Rank 16
- Dusp6 (dual specificity phosphatase 6): Rank 17
- Dusp4 (dual specificity phosphatase 4): Rank 18
- Ube2a (ubiquitin-conjugating enzyme E2A): Rank 19
- Slc35e4 (solute carrier family 35, member E4): Rank 20
- Dusp22 (dual specificity phosphatase 22): Rank 21
- Gpr152 (G protein-coupled receptor 152): Rank 22
- Aph1a (aph1 homolog A, gamma secretase subunit): Rank 23
- Arid1a (AT-rich interaction domain 1A): Rank 24
- Pbrm1 (polybromo 1): Rank 25
- Acvr1 (activin A receptor, type 1): Rank 26
- Rap1b (RAS related protein 1b): Rank 27
- Prdm15 (PR domain containing 15): Rank 28
- Lats2 (large tumor suppressor 2): Rank 29
- Kcnma1 (potassium large conductance calcium-activated channel, subfamily M, alpha member 1): Rank 30
- Smarcd1 (SWI/SNF related BAF chromatin remodeling complex subunit D1): Rank 31
- Rhod (ras homolog family member D): Rank 32
- Dusp7 (dual specificity phosphatase 7): Rank 33
- Ghsr (growth hormone secretagogue receptor): Rank 34
- Ep300 (E1A binding protein p300): Rank 35
- Ptpn12 (protein tyrosine phosphatase, non-receptor type 12): Rank 36
- Ubqln2 (ubiquilin 2): Rank 37
- Snx22 (sorting nexin 22): Rank 38
- Nras (Nras proto-oncogene, GTPase): Rank 39
- Ywhae (tyrosine 3-monooxygenase/tryptophan 5-monooxygenase activation protein, epsilon polypeptide): Rank 40
- Gde1 (glycerophosphodiester phosphodiesterase 1): Rank 41

Screen: Growth inhibition of tumor cells in an immunodeficient host in CT26, SCID BALB/c host
Hit genes are significantly enriched upon KO in a tumor sample grown in a SCID BALB/c (immunocompromised) mice
Cells: CT26 (Colonic Cancer Cell Line)
Setup: Implantation to Mouse Model, SCID BALB/c host
Phenotype: tumorigenicity
